Gene set: CPC009 MCF7 24H-BRD-K55127335-10.0
Species: Homo sapiens
Database: Enrichr library LINCS L1000 Chem Pert
Set type: genes differentially expressed after treatment with a drug or compound
Resource: https://clue.io/

Up-regulated or higher (121):
ABCE1, ACAA2, ADA, ADAM17, ADARB1, ADH5, ADRA1A, AKIRIN2-AS1, AKR1A1, ALG12, ALX3, ANGEL2, APBA1, APOE, ARHGAP25, ARHGEF10, ARIH1, ASAP2, ATP1B1, ATP2B1, ATP2B3, ATP6V0E1, ATP6V1E1, ATRAID, AVEN,
B9D2, BAHCC1, BCLAF1, BLCAP, BMP10, BRD3OS, CA3, CAPN10, CASP1, CCND2, CDH3, CDHR1, CEP76, CHPF2, CHRNA4, CLDN15, COPS7B, COPZ1, CORO1A, CXXC1, CYP51A1, DECR2, DMWD, DNAJC22, DTL,
DUSP22, EI24, EPHX2, EPOR, ERLIN1, FAM234B, FOXC2, HLF, HLTF, ID4, IFNGR1, IFT122, IL16, IL17RC, IMPG1, INTS9, INVS, ITSN1, KDM4C, KDM6A, LDB3, LHX1, LOX, LRTM1, MBNL1,
MEAK7, MLX, NCKAP1, NRP2, NUSAP1, OLFML2B, PIGB, PIGF, PNP, POLR1HASP, PRB1, PRPF18, PTPRO, RFC5, RNF34, RRAGA, RRN3P1, SH3BP5, SLC14A2, SPDL1, TADA3, TAF4, TAFAZZIN, TBC1D1, TCP11L1,
TMT1A, UBQLN2, WASHC4, ZNF783, ZNF787, ZNF79, ZNF839, ZNF84, ZNF93, ZNHIT1, ZNHIT2, ZNHIT3, ZNHIT6, ZNRF4, ZP2, ZPBP, ZRSR2, ZSCAN12, ZSCAN16, ZYX, ZZEF1

Down-regulated or lower (93):
CENPM, CA12, MYL9, GPAA1, LAGE3, CDC42EP1, ATP2A3, ALMS1, GCM2, GAR1, COCH, ALDOC, ERN2, ERLIN1, ACTB, AUP1, FXYD3, DDX19A, CNOT4, ADGRE5, DUSP3, RAB31, EVX1, FN1, CNOT6,
ARHGAP28, H4C4, ETAA1, FMO2, LSR, CALR, CCDC15, ANXA3, ALDH3B1, EEF1D, CDKN1A, ANKRD2, CNTLN, GCG, CTRL, EXOC2, CALCRL, ATN1, CNTN2, AGL, ATP6V1D, MTCL1, EGFR, MNAT1, CD3G,
CD6, MEF2C, FLT1, EFR3B, KIF14, STAT5B, EPRS1, CCDC92, C2orf68, FLNA, HDGFL3, CTNND1, BCAR3, DSN1, C2orf72, SYPL1, ARL4D, BABAM2, CA7, SATB1, SACK1E, NT5DC2, GREM2, ARRB2, PIP4K2B,
CD7, CALM1, ZNF862, ACTG1, ASMT, PPID, ANO10, TMCO1, FOLH1, STX4, PMS2P3, TM9SF3, CES3, FANCI, ATP8B4, AP3S2, GREM1, CACTIN
